Organism: Homo sapiens
Source: Harmonizome dataset Tahoe Therapeutics Tahoe 100M Perturbation Atlas
Set type: drug perturbation
Association: gene-drug perturbation associations by differential expression of gene following drug perturbation
Measurement: gene expression by RNA-seq

Increased expression (100):
PTGS2 GAPDH HSPA5 NAMPT HIF1A CYP1B1 OGA ERO1A RPL26 NAP1L1 MT2A ZNF292 RAD21 MAP3K2 TPT1 RBM39 RICTOR ARID4B KDM3A NPEPPS MARCHF6 NEK7 MIS18BP1 CXCL8 B4GALT5
GCC2 NPM1 TAF1D RPL12 CDC73 RPS24 HELZ HNRNPU RHEB PTMA PUM2 PLEKHB2 LCORL LUC7L3 RBPJ KMT2C PNISR ARL6IP1 RPS6 TXNRD1 BTAF1 TPR MAP4K5 RLF AP3B1
UGCG SLC25A36 RPLP1 RBM25 RPL35A XPO1 GPCPD1 ZFR FBXO32 PRRC2C UBR5 MCTP2 HNRNPH1 JMJD1C GNAS EPS8 H1-0 WAC TENT2 ELF2 UBE2K ZFAND3 OSMR MNAT1 ELL2
WSB1 TFG STRN3 NIPBL IER3 TRPC4AP RPL38 ARID2 DNAJC1 DENND5B ZMYM2 EREG CLINT1 NUCKS1 COG5 FNBP1 MXI1 TMEM165 IFI16 WDR45B ANLN RAB1A USP3 VIM B2M

Decreased expression (100):
NRG1, FN1, HMGA2, PHLDA1, ASPH, VEGFA, POTEF, P4HB, ENO2, ZSWIM6, APLP2, KCNMA1, STC2, FTH1, GRB10, MRPS6, LIMCH1, MCL1, VCL, IFI27, GLIS3, PLIN2, GBE1, MYH9, ATP2B1,
FLNA, RAI14, CADM1, ZFP36L1, HIPK2, NDRG1, GPC6, LOC102724023, ERRFI1, ENO1, FOSB, EFNA5, ZC3HAV1, SFRP1, GLUL, EGR1, PPP1R15A, RPL3, ACTG1, INTS6, HDGF, PRKCA, AKAP12, TMSB4X, SLC35F3,
TENM4, SLC5A3, HMGA1, AHRR, LOXL2, SEMA4A, AEBP2, MAML2, GPATCH2L, LDHA, SEPTIN9, NAV1, PKM, SOX5, NCOR2, SHB, MAPKAPK2, HSP90AA1, PTPRD, MAP1B, TPM3, FOS, MSN, RABGEF1, CAMK1D,
TRIO, NXN, HIVEP2, CNIH3, NFATC2, CDH11, LRRC23, SRRM2, CLIP2, AGPAT4, IFI6, SERPINE2, SAMD4A, TSHZ2, IGFBP5, BRD2, IGFBP3, TPM4, RASAL2, FOSL1, ITPR1, DNAH5, HSP90AB1, FAT1, UBASH3B

Gene set: Ribociclib_SW 900
Ribociclib perturbation in SW 900 cell line (Tahoe Therapeutics)
